Gene set: PFDN5
Species: Homo sapiens
Database: Harmonizome dataset CM4AI KOLF21J CRISPRi Gene Perturbation Atlas
Description: prefoldin subunit 5. This gene encodes a member of the prefoldin alpha subunit family. The encoded protein is one of six subunits of prefoldin, a molecular chaperone complex that binds and stabilizes newly synthesized polypeptides, thereby allowing them to fold correctly. The complex, consisting of two alpha and four beta subunits, forms a double beta barrel assembly with six protruding coiled-coils. The encoded protein may also repress the transcriptional activity of the proto-oncogene c-Myc. Alternatively spliced transcript variants encoding different isoforms have been described. [provided by RefSeq, Jul 2008] (NCBI Entrez Gene Database, 5204)
Set type: gene perturbation
Association: gene-gene perturbation associations by differential expression of gene A following perturbation of gene B
Measurement: gene expression by RNA-seq

Increased expression (258):
EBF3, RANBP3L, PIK3C2G, CBFA2T3, CLDN23, VSTM2A, CFAP52, DLK1, SNTN, HCLS1, DAND5, MAP3K7CL, LIX1, MYO7B, TSSK4, RHPN1, TTBK1, PAG1, SKIDA1, SIX3, PCDHB4, PSAPL1, TRPV3, LGI1, FGF21,
C2orf78, GPR179, SPTA1, RDH16, ACADL, COXFA4L3, MUCL3, TRHR, TOMM20L, TSHZ1, RSPH6A, ROBO4, CELA3A, THSD1, SLC5A9, SIX1, CEMP1, FGF7, ITIH2, TPPP, PRDM16, CARD18, FCER2, SOX18, UNC13C,
PECAM1, TNIP3, HCST, MEI1, ZSCAN20, CD300A, CELA1, PAX7, CRX, DUSP10, MROH6, IQCJ, ECEL1, LRRC61, MUSK, MMP20, GFAP, BSX, GOLGA6L25, RAG2, AVPR1B, RD3, FIMP1, C1QTNF9B, PROX1,
PROZ, SRPK3, MIOX, GCSAM, ABO, RAG1, PTH1R, SPMIP1, FAM237A, C17orf113, SMIM45, GREP1, EZHIP, TENT5D, CCDC187, DERPC, H2BC1, GOLGA6L7, DYNLRB2, ABCA9, KLHL30, PCDHA7, PCDHA3, LIPJ, RS1,
LOC390937, ERAS, FPR2, P2RY6, GJA9, GJA3, DMP1, LOC124909439, ASIC4, PLEK2, DDTL, INSRR, ARHGEF38, APOBEC4, MIP, ADGRG1, C10orf67, MAL, IRF8, XPNPEP2, TPRX1, CBX8, IL17REL, ZNF365, FAIM2,
TEKT5, SFRP4, MORC1, SSC5D, GNG8, PLEKHS1, DLX3, KLK4, SHOX, SH2D1A, CSF3R, STMND1, HLA-DQA1, ALDH3A1, AKR7A3, MYF6, PDCD1LG2, CLEC4D, LY9, TRADD, CALHM1, CAMK2B, IL36R, UGT2B15, C6orf163,
CST7, DYDC1, MAB21L3, OXGR1, POU2AF1, F10, DND1, ABCG8, SP100, EPO, CTXN2, AHSG, CASQ1, STOML3, IL17C, DCAF12L2, MAGEC3, GHRH, MESP1, NFE2, ADAMTS14, C7orf33, IDNK, HRG, PRSS21,
LMX1B, BTBD16, OTP, ADAM20, NYX, FADS6, EPHA10, PTPN22, TP63, C8B, CLCA4, ASAH2, IL26, CD8A, PRAP1, GAL3ST2, MFNG, ARGFX, AGBL4, TEX36, SMPD1, BEST4, NLRP7, BAIAP2L2, MAFA,
PVALEF, JHY, SYNPO2L, KCTD19, RP1L1, ZNF471, KIRREL2, LPIN3, CXCL17, YPEL1, PRKDC, CDC73, ADCY5, PRH1, IMMP1L, ZNF91, VAV2, MTRR, CCDC59, TMEM17, WDR33, KLHDC3, MAST3, UNC79, FRY,
HERC2, PRH1-TAS2R14, PUS10, BBIP1, TMEM38A, PPP1R9B, ACSS2, PDE4D, SLC29A3, PABIR3, PHACTR2, NFKBIZ, TRPM2, BHMT, PBLD, CFAP107, SAYSD1, RBPJL, CRB2, SLC7A7, CCDC178, AKAP13, FAF2, EIF4G1, RCC1,
ARVCF, APCDD1L, LIMA1, ZNF532, BBS9, TXNDC16, CREBBP, SLC35C1

Decreased expression (99):
- ITGA5 (integrin subunit alpha 5)
- SEMA4F (ssemaphorin 4F)
- MLLT6 (MLLT6, PHD finger containing)
- VPS11 (VPS11 core subunit of CORVET and HOPS complexes)
- MFAP4 (microfibril associated protein 4)
- ABTB1 (ankyrin repeat and BTB domain containing 1)
- ABI3BP (ABI family member 3 binding protein)
- ADAMTS18 (ADAM metallopeptidase with thrombospondin type 1 motif 18)
- SGK2 (serum/glucocorticoid regulated kinase 2)
- GPR171 (G protein-coupled receptor 171)
- DNAJB7 (DnaJ heat shock protein family (Hsp40) member B7)
- CHAD (chondroadherin)
- TNFSF13 (TNF superfamily member 13)
- CAPN11 (calpain 11)
- SMIM17 (small integral membrane protein 17)
- BHLHA15 (basic helix-loop-helix family member a15)
- WDR64 (WD repeat domain 64)
- HSPB6 (heat shock protein family B (small) member 6)
- HAPLN2 (hyaluronan and proteoglycan link protein 2)
- HCN2 (hyperpolarization activated cyclic nucleotide gated potassium and sodium channel 2)
- VIT (vitrin)
- PLAC8 (placenta associated 8)
- TNFSF13B (TNF superfamily member 13b)
- FGF18 (fibroblast growth factor 18)
- LRP2BP (LRP2 binding protein)
- EMILIN2 (elastin microfibril interfacer 2)
- SPMIP6 (sperm microtubule inner protein 6)
- YAF2 (YY1 associated factor 2)
- ZNF658 (zinc finger protein 658)
- RASIP1 (Ras interacting protein 1)
- C3orf38 (chromosome 3 open reading frame 38)
- KATNB1 (katanin regulatory subunit B1)
- RPS3A (ribosomal protein S3A)
- RPL6 (ribosomal protein L6)
- CHRNA3 (cholinergic receptor nicotinic alpha 3 subunit)
- TFAP4 (transcription factor AP-4)
- RPL12 (ribosomal protein L12)
- RHBDL3 (rhomboid like 3)
- IL1RAPL2 (interleukin 1 receptor accessory protein like 2)
- EML3 (EMAP like 3)
- EHBP1 (EH domain binding protein 1)
- SLC20A1 (solute carrier family 20 member 1)
- SCD (stearoyl-CoA desaturase)
- RPS23 (ribosomal protein S23)
- SEMA3C (semaphorin 3C)
- PIK3AP1 (phosphoinositide-3-kinase adaptor protein 1)
- HTR3A (5-hydroxytryptamine receptor 3A)
- NDUFAF3 (NADH:ubiquinone oxidoreductase complex assembly factor 3)
- TRIM45 (tripartite motif containing 45)
- ZFTRAF1 (zinc finger TRAF-type and ring finger containing 1)
- ICE1 (interactor of little elongation complex ELL subunit 1)
- MRPS34 (mitochondrial ribosomal protein S34)
- PJA1 (praja ring finger ubiquitin ligase 1)
- SNRNP40 (small nuclear ribonucleoprotein U5 subunit 40)
- MPPED2 (metallophosphoesterase domain containing 2)
- SACM1L (SAC1 like phosphatidylinositide phosphatase)
- SNX3 (sorting nexin 3)
- BEX3 (brain expressed X-linked 3)
- ENDOG (endonuclease G)
- MOV10 (Mov10 RNA helicase)
- EIF2S2 (eukaryotic translation initiation factor 2 subunit beta)
- IFFO2 (intermediate filament family orphan 2)
- COL5A3 (collagen type V alpha 3 chain)
- ZBTB47 (zinc finger and BTB domain containing 47)
- ANKRD36C (ankyrin repeat domain 36C)
- FER1L5 (fer-1 like family member 5)
- TATDN1 (TatD DNase domain containing 1)
- DIPK2A (divergent protein kinase domain 2A)
- BHLHE41 (basic helix-loop-helix family member e41)
- FCRL5 (Fc receptor like 5)
- ANKDD1B (ankyrin repeat and death domain containing 1B)
- MSH4 (mutS homolog 4)
- C22orf15 (chromosome 22 open reading frame 15)
- C18orf32 (chromosome 18 open reading frame 32)
- BMF (Bcl2 modifying factor)
- STK31 (serine/threonine kinase 31)
- TMEM154 (transmembrane protein 154)
- FNBP4 (formin binding protein 4)
- SACK1E (scaffolding CK1 anchoring protein E)
- SRRM2 (serine/arginine repetitive matrix 2)
- PTMS (parathymosin)
- ERVK3-1 (endogenous retrovirus group K3 member 1)
- TXNDC15 (thioredoxin domain containing 15)
- HNRNPA2B1 (heterogeneous nuclear ribonucleoprotein A2/B1)
- SUMO2 (small ubiquitin like modifier 2)
- ELOF1 (elongation factor 1)
- EMP2 (epithelial membrane protein 2)
- XRCC6 (X-ray repair cross complementing 6)
- CALM3 (calmodulin 3)
- FAM114A2 (family with sequence similarity 114 member A2)
- FKBP11 (FKBP prolyl isomerase 11)
- CARD11 (caspase recruitment domain family member 11)
- GEMIN6 (gem nuclear organelle associated protein 6)
- PFDN5 (prefoldin subunit 5)
- IFT27 (intraflagellar transport 27)
- CLU (clusterin)
- MATN1 (matrilin 1)
- MCRIP2 (MAPK regulated corepressor interacting protein 2)
- EVA1C (eva-1 homolog C)
